# Oxymetholone-1170 mg/kg in CMC-Rat-Liver-1d

Organism: Rattus norvegicus
Source: Enrichr library DrugMatrix
Set type: genes differentially expressed in rat or human cells and tissues after a compound
Resource: https://ntp.niehs.nih.gov/drugmatrix/

Up-regulated or higher (321):
Abat, Abhd14b, Acaa1b, Acaa2, Acadl, Acads, Acp3, Adh4, Adora3, Adra2b, Adtrp, Agt, Ahcy, Ak3, Akr1a1, Akr7a3, Alad, Alb, Amacr, Anapc5, Ang, Ankrd46, Aox1, Apoa2, Apoe,
Arg1, Arl1, Arl6ip5, Asgr1, Asgr2, Atp5f1a, Atp5f1d, Atp5mc1, Atp5mc2, Atp5mf, Atp5po, Atp6v1f, Azgp1, Baat, Bckdhb, Bola1, Bsg, Btg2, C3, C5h1orf50, C9, Ca3, Ca5a, Camk1, Cbs,
Cd14, Cd302, Cdo1, Ces1c, Ces1e, Cfi, Chac1, Chkb, Chrac1, Churc1, Cisd3, Cldn3, Clu, Commd6, Copb2, Cope, Coq3, Cox19, Cox5a, Cox7a2l, Cpt2, Crym, Csde1, Ctsl, Cuta,
Cxcl12, Cyp1a2, Cyp2c6, Cyp2e1, Cyp2f4, Cyp3a18, Cyp3a23-3a1, Cyp3a9, Cyp4f6, Cyp7a1, Dctpp1, Dcxr, Decr1, Depp1, Dgcr6, Dnajc3, Dohh, Dpys, Dram2, Eef2, Eif2s2, Emc10, Emc3, Enpp2, Ephx1,
Ephx2, Etf1, Exosc4, Exosc5, Fabp1, Fah, Fahd2a, Fbp1, Fcgrt, Fh, Fmo1, Fmo3, Fos, Ftcd, Fth1, Fyttd1, G0s2, Gadd45gip1, Gamt, Gchfr, Gdf15, Ghr, Gjb1, Glrx3, Glyatl2,
Gsta2, Gstm1, Guk1, H2az2, Hacl1, Hadhb, Hebp1, Herpud1, Hexa, Hikeshi, Hmga2, Hp, Hsd17b10, Hsd17b2, Hsd17b6, Hsd3b7, Hspb8, Hspe1, Idh3g, Ier2, Iftap, Inmt, Isca2, Isoc2b, Isyna1,
Itih3, Jtb, Jun, Kdelr1, Klkb1, Lamp1, Lamtor4, Lcat, Ldha, Lias, Lipc, LOC364802, Ltap1, Macrod1, Map2k5, Masp2, Mecr, Med21, Mgmt, Mgst1, Micos10, Mif, Mpc1, Mpst, Mrpl18,
Mrpl32, Mrpl9, Mrps12, Mrps23, Mrps33, Mst1, Naxd, Ndfip1, Ndufa3, Ndufaf8, Ndufb10, Ndufb7, Ndufb8, Ndufv2, Net1, Nfe2l2, Ninj1, Nipsnap3a, Nit2, Nme2, Nop53, Nr0b2, Nr1h3, Nubp1, Orm1,
Osgin1, Paics, Park7, Pbld1, Pccb, Pdcd6ip, Pfdn5, Pgam1, Pgls, Plbd2, Plekhb1, Pon1, Popdc2, Ppie, Prdx1, Prdx4, Psma6, Psmb3, Psmb4, Psmb7, Psmc1, Psmc2, Psmc4, Psmd13, Psmd2,
Psmd4, Psme1, Psme2, Pts, Rab11a, Rab29, Rack1, Raly, Rcl1, Reep6, Retsat, Rex1bd, Rexo2, RGD1561181, RGD1564906, Rida, Rpl10, Rpl10a, Rpl12, Rpl29, Rpl32, Rpl35a, Rpl39, Rpl6, Rps10,
Rps11, Rps15, Rps17, Rps20, Rps3a, Rps5, Rpsa, Sdc2, Sdf2l1, Sdf4, Sdhb, Sds, Selenbp1, Selenof, Selenoh, Selenow, Sephs2, Serpina11, Serpina3m, Serpina3n, Sft2d1, Slc22a1, Slc22a18, Slc22a7, Slc25a25,
Slc25a3, Slc25a30, Slc66a2, Snrnp25, Snrnp27, Snrpel1, Sod1, Sod2, Spp2, Stard10, Suclg1, Sult2a1, Swi5, Taldo1, Tbca, Tbce, Tfam, Tgm2, Thap3, Timm10, Timm13, Timm21, Tmbim6, Tmem176a, Tmem205,
Tmem223, Tmem53, Tmt1a, Tpd52l2, Tpsb2, Tpt1, Trappc6a, Tsc22d1, Tst, Ttc19, Tubb4b, Txndc15, UGT1A6, Ugt2b15, Uqcrc2, Use1, Vtn, Wbp1l, Wdr83os, Xylb, Zfp36l1

Down-regulated or lower (279):
Ttc13, Pgap6, Cltc, Kmo, Apoa1, Msmo1, Mrpl16, Rbis, Mvd, Rbbp7, Myh9, Rab5if, Fetub, Cyp2c22, RGD1565157, Avpr1a, Gldc, Myadm, Lrp11, Fasn, Hao2, Mpnd, Akr1c14, Cox7b, Hmgn1,
Mbl1, Bzw1, Zfand6, Tfrc, Serpina3c, Mrps35, Spcs3, Rdh11, Cavin3, HSD3B, C1qa, Khk, Atp6ap2, Ddc, Col4a1, Mgat4b, Acsl3, RT1-Da, Tmed7, Banf1, Nnt, Ube2b, Gk, Snw1, SULT1C1,
Hsd17b12, Crem, Manf, Ndufb11, Marchf6, Itih4, Sc5d, Btf3, Smim14, Reln, Osbpl9, Hrg, Lypla1, Cdc50a, Sf3b2, Clk4, Dhtkd1, Rraga, Napa, Pxmp2, Tspan12, Dynlt3, Hprt1, Gbe1, Acsl4,
Apoa5, S100a16, Kynu, Prph, Magt1, Wfdc2, Cisd1, Cops9, Tmem97, Cd74, Serpind1, Cycs, Hadh, Fndc3a, Pmvk, Echdc1, Ssx2ip, Samm50, Nptxr, Tmed2, Nedd8, Atp5f1c, Sec11c, C4bpb, Akap4,
Ppp1r3c, Lrpap1, Ubl3, Zc3h15-ps3, Canx, Fads1, C1qc, Cxcl9, Cth, Sec22b, Aldh3a2, Pemt, Hsbp1, Akr1d1, Sult1a1, Cul3, Mrfap1, F10, Sub1, Bkgd, Pigr, Emc2, Sec23b, Perp, Ndufs7,
Os9, Haao, Pah, Cstb, Cmbl, Hspa5, Yipf1, Pfkfb1, Adh1c, Tram1, Lrp1, Smpd1, Abcb11, Ankrd13c, Icam1, Plg, Pdia4, Abcc6, Sert1, Acta2, Rpl23, Tat, LOC120101643, Rnase4, Cyp51,
Scp2, Fads2, Araf, Trappc13, Gda, Pklr, Slco2b1, Upb1, Mal2, Gsta3, Tm4sf4, Glul, Rbp1, Tgoln2, Crot, Ldhal1, Nsdhl, Mtarc2, Uox, Sdcbp, Dstn, Amfr, Mat1a, Tns1, Dusp11,
Nupr1, Npc2, Acadm, Hnrnpm, Slc2a2, Ubl4a, Uba2, Sypl1, Acadvl, Cnot8, Tyrobp, Pitpnb, St3gal6, Pttg1ip, Fgf9, Kdelr2, Slc19a2, Aldh6a1, Srd5a1, Cebpa, Adss2, Mgat3, Fdft1, Dgat2, Itpa,
Nrep, Acsl1, Clpx, Rps19, Pon2, Cyp2c11, Ctsc, Prodh2, Eif4a1, Fabp7, Rrbp1, Arf4, Aif1, Cd1d1, Plin3, Uqcrh, Acss2, Snx3, Ssr3, Ugp2, Mtarc1, Ssr2, Sult1e1, Uso1, Tmed9,
Cpb2, Ccl6, Lhpp, HIAT1, Hmgb1, Gstt3, Lsm14a, Gc, Thada, Gnmt, Pck1, Fcna, Pdk2, Tsku, Gck, Pc, Tmed10, Pnp, Selenop, Hnrnpk, Acly, Cops4, Comt, Ndufa5, A2m,
Mtch2, Gnpnat1, Rarres2, Nme1, Glod5, Sparc, Dio1, Fgfr2, Clp1, Plac8, Pcbp1, Hbs1l, P4hb, Slc40a1, LOC690768, Stac3, Cdh17, Rnf5, Cdh1, Immt, Havcr1, Atp5mc3, Pecr, Aadac, Pyroxd2,
Dnajc15, Tacr1, Cox14, Rbbp6
